# CC-07-LB64_1uM

Organism: Homo sapiens
Source: Harmonizome dataset NIBR DRUG-seq U2OS MoA Box Gene Expression Profiles
Set type: drug perturbation
Association: gene-drug perturbation associations by differential expression of gene following drug perturbation
Measurement: gene expression by RNA-seq

Dose=1uM, 3-hydroxy-8,9,10,11-tetrahydrocyclohepta[c]chromen-6(7H)-one (Novartis, 5415867)

Increased expression (3):
VAPA, RPL41, PASD1

Link: https://pubchem.ncbi.nlm.nih.gov/compound/5415867
